# POLG

Organism: Homo sapiens
Source: Harmonizome dataset CM4AI KOLF21J CRISPRi Gene Perturbation Atlas
Set type: gene perturbation
Association: gene-gene perturbation associations by differential expression of gene A following perturbation of gene B
Measurement: gene expression by RNA-seq

polymerase (DNA directed), gamma. Mitochondrial DNA polymerase is heterotrimeric, consisting of a homodimer of accessory subunits plus a catalytic subunit. The protein encoded by this gene is the catalytic subunit of mitochondrial DNA polymerase. The encoded protein contains a polyglutamine tract near its N-terminus that may be polymorphic. Defects in this gene are a cause of progressive external ophthalmoplegia with mitochondrial DNA deletions 1 (PEOA1), sensory ataxic neuropathy dysarthria and ophthalmoparesis (SANDO), Alpers-Huttenlocher syndrome (AHS), and mitochondrial neurogastrointestinal encephalopathy syndrome (MNGIE). Two transcript variants encoding the same protein have been found for this gene. [provided by RefSeq, Jul 2008] (NCBI Entrez Gene Database, 5428)

Increased expression (227):
ANKRD33 SIGLEC15 VAX2 PPID ACOX2 TLR6 KCNIP3 CREG2 MCHR1 NXNL1 PLIN4 POSTN TMEM37 MAP3K19 PIWIL1 LTB4R2 SMYD1 CACNA1S CTRC SLC26A4 LIPN CENPP ZNF501 KLHL35 HLX
NTRK1 PDILT FCGR2B FABP9 OR7C1 OAS1 RAB41 USH1C ISM2 TSGA13 HERPUD2 F7 PTGER2 OR1L6 NPR3 SLC28A2 CD68 CRH DLX4 S100A3 TAL1 LRG1 MGAM2 HBA1 MILR1
CILP HES3 TMEM191B SKOR1 FETUB OLIG2 SIGLEC7 S100A1 SPMAP1 DEFB131B MSANTD5 FAM237B EIF2S3B DEFB108B CES4A TMOD3 HAO2 YIPF7 CFAP206 GARIN3 DORIP1 SPATA31H1 CIMIP4 FAM240C DEFB109B
SMIM45 AKR1C8 UBE2L5 TMEM225B AVPR1A SAA1 RAX2 LTK ACE2 LGSN GPR83 LRRC71 PTH SBSN APOBEC4 GDF10 CDKL1 SYT15 HBG2 OTOR MLN ACSL5 PAPOLB NBPF10 SAG
ZNF705G ABCA8 BHLHA9 GPR101 ZNF534 ELANE TSPAN32 SPRN GNG8 PLA2G4E KRT16 GNA15 C18orf63 DHRS4L2 PDGFRA TRIM29 HHIPL2 CARNS1 NUTM2F TECRL PRRX1 LPAR5 CCL27 CRTAM NTSR2
CERKL EBLN1 AGAP2 GSTA2 PRSS33 PSG9 RGS8 TCAP CSF1R CLEC1A IL27 ZC3H12D TH TBC1D10C GLT1D1 APOC2 IRGM SLC22A24 ZCCHC12 FAM135B BSPH1 TICRR EOMES NAT14 C2orf78
SMCO1 SP6 ADRA1B ASCL3 TPRX1 LOC105378220 ACSM2A NEUROD1 RTP4 TSHZ1 LGALS7 GRAP2 GPT FOXP3 ATOH1 NLRP11 LRRC31 TRPC5OS ABCA3 TCEAL5 TPD52L1 TMEM208 SKP1 DOP1A ACTR3
TAF6L FLRT2 UACA HMSD TEP1 RAPGEF1 MR1 RNF39 MTERF3 WDR64 RERGL FRMD4A LDHC ZC3H15 ADAM20 PGM5 MT1G PCYOX1 ADAMTS5 SLC35B1 CAAP1 NIPSNAP2 AP5M1 SEPTIN8 KCTD9
MMP24 FXYD5 KCNG1 LRCH2 HCFC1 METTL13 NATD1 POU3F1 SNX29 DNAL4 DRC3 SRP9 RNF187 ECPAS MRPS16 TTC17 RFT1 CUEDC2 LCA5L LRRC34 SFMBT2 HSD11B1L NGLY1 E2F3 SRRM5
DPF2 SLC16A8

Decreased expression (112):
CCDC177, TRPV6, PRRT1, BMX, GADL1, DYDC1, NPIPA5, GTF2I, GNMT, GCKR, TNFRSF18, SNAI2, RNASE1, TMEM151A, BTNL2, HSD17B13, COL8A2, PHKG2, CHERP, MYOM3, NDUFAF5, ZNF804A, ETV7, DGKK, ASGR2,
PSD2, PTGS1, NKPD1, TGM1, BIN2, OR2A42, NOX1, MAP7, ARL13A, CTSS, HEY2, CFAP61, KCNA7, CDC42EP5, PTH1R, CNR2, ELFN2, PRPF38A, ZBTB20, CSTF2T, SKIDA1, NPFFR1, CDH15, RERE, IL11,
NHLRC4, DCDC2B, ARMH4, DNAJC7, BRINP2, CLDN15, CAPN3, CELA2B, SPICP3, FAM222B, FNBP1L, ARHGAP35, PSMD5, RNF180, ACBD4, WWC1, C2orf76, MYO1B, WDR46, MMACHC, FCGBP, P2RX7, C17orf100, CHMP4C, TNS1,
SKIC3, FANCC, APOC1, EBPL, UTP20, TRPC4AP, CPN1, PCIF1, LEF1, REM2, PVR, XPO6, BLCAP, CCNB2, INF2, ADGRL3, NCOA2, CNTNAP1, SORCS3, CYP27B1, ACOT8, GABRB1, C5AR1, IER2, SHC4,
ANKRD13D, ARF3, CANX, RICTOR, SAFB, TAF4B, FAM124A, CD164, SLC12A7, EXO1, FGF2, ARHGEF35
